Organism: Mus musculus
Source: LncRNA2Target, expression changes after lncRNA knockdown or overexpression

Genes that go up (1442):
Cited2, C79240, Pld6, Defa-rs10, Ndufa7, Plin5, Zfp383, 4933426B08Rik, Immp2l, S100a1, Fahd2a, LOC100038935, Klk7, AI746446, Tex19.2, LOC100045340, Eppin, D630039A03Rik, Sema6b, Ap1g2, 1700086O06Rik, Get3, Coq8a, Usb1, Ssh2,
Gcm1, Tcl1b3, Fmr1nb, Abhd11, Cirbp, Polr2i, Fdx1, Mri1, Leng8, Lce1i, Hmcn1, Hnf1a, Lrrc51, Mrpl18, Nudt8, AI849538, Slc17a7, Gm4627, Calb2, Krtap4-6, Faap100, Tfap4, Acot13, Serpina3k, Psmb11,
Il17re, Slc25a11, Cd5l, Tbx6, 4921513I03Rik, AW556556, Fntb, Fam98c, Naa60, Nme3, Mmd2, Myh14, 2210416O15Rik, Epn1, Cfap53, Or51b6, 2900092C05Rik, Necab1, Pdzk1, Kcnq4, Actc1, Eif2b4, D15Ertd180e, Mrpl48, Mboat7,
Coro7, Eri3, LOC100039111, Otud1, Aarsd1, Rdh14, Tatdn1, Txn2, Ptms, Ndufaf5, Gsto1, Fxyd1, Usp43, Slc17a1, Ap5s1, R3hdm4, Ivns1abp, 3110018I06Rik, Mrps5, Flacc1, Rdm1, Mettl15, Rimbp2, Mrpl42, Ube2b,
BC001981, Pklr, Oxnad1, Flvcr1, Rnaseh2a, Myc, Tgfbr2, 4930572C08Rik, Paqr5, Mrps27, Cebpa, Rpusd1, Gm10033, Cyp2e1, Tmem186, Crls1, Spata24, Usp29, Copz1, Cd59a, Fam53b, AU023617, Zfp799, Mrps18a, Rpl32,
Bckdha, Cpeb3, 4930521O11Rik, Grhpr, Akr1c21, Reno1, Ndufs4, Dpm1, Sprr2d, Atp6v1e1, Hilpda, C8a, Rxrg, Phaf1, Dmrtc1a, 5430420F09Rik, Ruvbl2, Adh1, Vps72, D3Ertd711e, Slc36a2, 4833447I15Rik, Tmeff1, Apex1, D630033O11Rik,
Cecr2, Dock9, Itpr2, 1810073G21Rik, D7Ertd143e, Smad2, Tomm22, Rfxank, Krt83, Ccdc163, Ogfod1, Nprl2, 2310010J17Rik, Adtrp, Cd53, Cox7c, Zp3, Abca6, Or6e1, Amigo2, Fkbp6, Inca1, Tomm5, Ube2f, Pcdhb5,
Lyplal1, Mettl1, Catsper1, Mtor, Txndc11, Timm21, Cntnap4, Uhrf1, Zdbf2, Phb2, Mrpl34, Cpne5, Oas1b, Clybl, Mrpl2, Npm1, Tmem250, 4933428M09Rik, Ahsa1, Pim3, Srprb, Ptcra, LOC100045903, Dusp14, Clns1a,
Mir17hg, Alg3, Esrrg, AU019796, Blcap, Fam89a, Yod1, Ccno, Pex39, Poldip2, Il22ra2, 5330439A09Rik, Iqsec3, Emg1, Zfp637, Mrpl24, Mt1, Nudt22, Rwdd2a, Lcat, Rasl11b, Rgs3, Vegfa, Jchain, 9430038I01Rik,
Eral1, Sfxn1, Zfas1, Mrps9, Cyp2c54, Slc24a4, Glod4, Uqcr10, Gm9983, 5430427G11Rik, Ecsit, Etfb, Trmt5, Vmn2r1, Mrps16, Tmem229b, Mcee, Rdh9, Tmem205, Pfkfb2, Timm9, AU016916, Snrpa, Mrps18b, Ggnbp1,
Esrra, Tmem176a, 2810001A02Rik, BC024137, Ubr4, Slc30a10, Mrpl10, Slc25a28, Rbx1-ps, Sncg, Fuom, Slc25a34, Lrg1, Poc1a, Adrb2, Mal, Hsd17b10, F2, Fermt2, Nit2, Guk1, Suox, Per1, Slc35b2, Gsto2,
Fosb, 2310007O11Rik, LOC674049, Tmem134, Tra2a, 2900042A17Rik, Lamc3, Smim7, Eif4a2, Mterf4, Exosc7, Tcstv2c, Avpr2, Cyp2d40, Med27, Fga, Ndufa10, Ugt2b1, Eomes, Ndufb6, Dennd11, Chchd1, Cdr1os, Gm2926, Mob2,
Fcf1, 2310061I04Rik, Timm10b, Gm9845, Gtpbp3, Krtap13-22, Mrpl55, AU018740, Drgx, Midn, Slc25a37, F2rl1, Cox7a1, C6, Ugt2b36, Alb, Ctsll3, BC030500, D1Ertd448e, AI450353, Psg28, Akap7, Sh3gl3, T, 1810044D09Rik,
Dhrs11, Impa2, Arhgef11, Kcnk3, Gm9779, Gm13880, Tle1, Eppk1, G730007D18Rik, Mcat, Hacd1, LOC100045318, Timm10, Zfp422, Lrrc9, Mat2b, Endog, Gm6150, Dao, Hc, Cd6, Oxa1l, A630052C17Rik, Cradd, Rps27l,
Slc25a33, Timm17a, 2900092D14Rik, Nop53, Ldhb, Rdh7, Map3k6, Cdh17, Apoo, Uox, Haus1, Coro6, LOC100048058, Snhg12, E330017L17Rik, Gdap10, Nudt13, Cd244a, Ndufb10, Isx, Pou4f2, A130040M12Rik, Hyi, Rhbdl1, Rprd1a,
C87487, Tbc1d15, Sh3bp5l, 1700012D01Rik, Tmem41a, Gdf3, Krt4, LOC100046744, 4833413G10Rik, Plekhh1, Bahcc1, Ech1, Gmppa, 9630002D21Rik, Cd7, Mrps10, 6030468B19Rik, Ttc19, Adck1, Sdhaf4, Phyh, Cyyr1, Klra21, Clec4n, Fndc10,
Rgs19, Cxcl17, Slc25a23, Lpin1, Lhb, 4632404H12Rik, Pfas, Fam151b, Ttr, 9430083A17Rik, Lipt2, 2810013P06Rik, Gm20831, Tomm40l, Edem2, 9030625G05Rik, Gml2, Srd5a2, Pank4, Mrpl23, Cst8, AU044856, Zbtb22, Upk1a, Nudt19,
Spem1, Nt5m, Slc40a1, D8Ertd56e, Yif1b, Trappc3, Agmo, Trim2, Sco2, Mpnd, Por, Uqcc3, Tmed1, Riok2, Mon1a, Mks1, Sult2a8, Cidea, Pabpn1, Zfp524, Pdk4, Rpl39l, Rabggta, Ldhd, A230072C01Rik,
N4bp2l1, Etfbkmt, 9330151L19Rik, Alkbh7, Lrrn4, Vezt, Uqcc6, Fmc1, Il24, Smim19, Pzp2, Polrmt, Ndufaf4, Gm10051, Zbtb47, Chkb, Slc35e1, Mix23, Timm8a1, L2hgdh, 4833421K07Rik, 4833420D23Rik, Lao1, Mrps28, Zc3hav1l,
Sccpdh, 4933414I15Rik, Snrk, Clmb, Apoa2, Sgk2, AU022052, Mrpl50, Krt79, Cdk4, Carns1, Lmo2, Dtd1, A230061C15Rik, Gsdmc2, Cox8c, Gm5463, 5830427D02Rik, Obsl1, Mreg, 2310016D03Rik, A130033P14, Mrm3, Mrpl36, 5033415L01Rik,
Hibch, Atad3a, Pigbos1, Ccr1l1, Dnajc15, Mrgprh, LOC100044703, Oas1e, Idh3g, Or5p57, Firre, Tmem147, Ush2a, Gm4670, Slc34a3, Pex6, Selenbp1, Malsu1, Kbtbd12, Teddm2, Gm2643, Gabarapl1, Gm3379, Mrpl38, Atp5mj,
Sdhc, Rsl24d1, Tff2, Phpt1, Dmac1, LOC100046946, Fxyd6, Cabp4, Hlx, C230035I16Rik, Ppp6r1, Bacc1, Akr1c6, Akt1s1, Naca, Aurkaip1, 4930543N07Rik, Bola3, Mrpl58, Ap4b1, Med21, Herpud1, Aasdhppt, Fahd1, Rgs11,
Mirlet7d, Prtn3, Tdp1, 4921518B13Rik, Zfp36, Usp40, Bri3bp, Ece2, Nrbf2, Nadk, Vwa1, Ulbp1, Spmip6, Ociad1, Polr3gl, Gm10482, Etfa, 5430414B12Rik, Smim3, Sugt1, 4930432F04Rik, Ndufs6, Usp9y, Yipf7, AI661453,
Mrps2, LOC100046166, Lsm14b, Ndufb5, Net1, Gpr137, Timm13, Tagln, Fam163a, Pim1, Lhpp, Cops9, Fiz1, Dlat, Foxo4, Pemt, Lmo3, Cluh, LOC100047604, Setd4, Akt2, LOC100046186, Gm3431, Bpifa2, Rab24,
Flad1, Spsb1, 4930566D17Rik, Sirt3, Ethe1, Usp54, Lce1a2, Akap1, Ccdc90b, Slc36a1os, Calcr, Eef2, Pnpla7, Sgta, Gpr4, Ophn1, Dynlrb1, Spaca4, LOC100044360, Pex10, Pkn3, Rpl22l1, Or8b12i, Ifngr1, Khsrp,
Mrpl32, Rabac1, Cbln2, 2010109A12Rik, Gstp3, Entpd4, Adi1, Bcl6b, Atosa, Nxph3, Ssna1, Srm, 4732416N19Rik, Apela, Zscan26, Trit1, Uqcrh, Gjd2, Arsg, Ces1g, Inha, Cmc1, Rps27, Vps25, Vwa7,
Ip6k2, Apol6, Rgs7, Itih3, Zbtb16, Fbxo36, Cracr2b, Lad1, Rhag, D2hgdh, Rpl36al, 4931414P19Rik, Gatd3a, Ppdpf, Tsfm, Slc15a2, Pyurf, BC003965, 4930473A02Rik, Rbm38, Rxrb, 1700040G22Rik, 1110014L15Rik, Serpina10, Siva1,
Mrps35, 9330175E14Rik, E130006N16Rik, C77815, 4930549O18Rik, Cenpv, Ccl19, Elf3, AU041474, Pus7l, Tomm7, Prdx5, Tnip1, Cyp4a31, AI449212, Nat9, Tacr2, Gar1, Dio2, Ciapin1, Slc16a11, Cbr4, Jmjd8, D730035F11Rik, Ndufs7,
C78888, Kif3a, Rnf144b, Mcts1, Nek11, Gpi1, Cops7a, C80865, Mrpl9, 5730407M17Rik, Ctif, AI314760, Nop10, Mrpl22, Heatr1, Mapk1ip1, Rassf6, Arfip2, Urod, Abhd14b, Mlf2, Uqcc1, Pex11b, Gm4349, Bank1,
Tspy-ps, Ypel3, Rnps1, Mb, Coq9, Crhr1, Atp5mc2, Primpol, Mtg1, Pnpla2, DXErtd11e, Mettl26, Atpaf2, Txnip, 4930438A08Rik, BC080696, Nudt16l1, D18Ertd232e, Mymk, Gm9930, Neurl4, LOC102640985, Rptoros, Cad, Tmc4,
Ivd, Ndst2, Eef1e1, C79250, Ppif, Ift20, Creld1, 2610027F03Rik, Cyp2b10, Tmem266, Hspe1, Rapgefl1, Cdh6, Ndufaf1, Parl, Mzt2, Sidt2, Eif4a1, Dlx2, Rccd1, Angptl7, Tmem267, Trappc1, Gm3558, Npm3-ps1,
Rangrf, Cbr3, 4930470P17Rik, 4930558J22Rik, 3200001D21Rik, Apon, 5330421F21Rik, Klhl17, Rita1, Sox17, Tmem52b, 9430027B09Rik, LOC100044420, Lgals4, Angptl4, 2310047D07Rik, Glrx5, Card19, 1700091H14Rik, Vmn1r148, 6330522J23Rik, Cfi, D14Ertd725e, Snrpd1, Rbm20,
B230104F01Rik, Patl2, A530088E08Rik, Mageb16, Itgb7, Ehhadh, 5033423K11Rik, Flt3, Tex12, 1700066C05Rik, Timcc, Tgm2, Rpl36a, Clpp, Mrps34, Rnf5, Serpina1b, Med31, Rbis, Relt, Mrps12, Ikzf2, 1110020A21Rik, Pdzd11, Rps13-ps1,
5730522E02Rik, Speer1e, S100a13, 1700008H02Rik, Mrps21, Krtap1-5, D030063E12, Nme4, Abca2, Gadd45g, Gm10309, Tmem60, Bcas1, Tmod4, Dnah12, Cox6b2, Sgo2a, Lin37, Ahcy, 6330575P09Rik, 6330531I01Rik, Mdfic2, Depp1, Cideb, Mia2,
Gm11518, Tzmp1, Myrf, Impdh1, Rab18, Gstk1, Nisch, Tubb4a, Stard7, Cbr1, Bbs12, Sp2, Dram2, AW049021, Kyat3, A730035I17Rik, Rpa3, Vsx2, Copa, Mcur1, Dgke, Babam2, Duox1, D12Ertd123e, Uqcr11,
Gm6293, Kmt2b, Mt2, AW125324, Ccl27a, Plxdc1, 4933413C19Rik, Sun2, Mkx, Coq5, Mcrip2, Idh3b, Zfp866, Kdg4, Ccnb1ip1, Slc6a3, Cyp1a1, Tle5, LOC100044139, 6330418B08Rik, Fam98b, Prdx3, Gm2614, Rfk, Rsrp1,
Tsacc, AU022697, Ptprr, Gm7969, Miip, Ccdc42os, Pck1, Psenen, Pus3, Gtf3a, Ntmt1, Eif1ad4, Pogk, Csn1s1, Gsx1, U90926, C79557, Echs1, Cnot3, Dctpp1, Cst3, Fam8a1, Sowahb, Btg2, Prom1,
Rogdi, LOC100044599, Smco4, Pbld1, 4930534H18Rik, Cyp2s1, 2900064B18Rik, Atp5f1d, Ss18l2, Spcs2, H60c, Adad2, Isca2, Ddhd1, Jagn1, 4921508M14Rik, 4921528I07Rik, Dpf2, Atp9b, Slc17a5, Gm15743, Ndufa8, Dnajc12, Dgcr6, B230110C06Rik,
Bri3, Shld2, Serpina3m, Rpusd3, LOC100044384, Rpp40, Astx5, Fastk, Psmg1, Fthl17a, Syce3, Nol10, Gm4013, Fbxl21, Daw1, Snrpd3, Trim10, Rnaseh2c, Ltbp4, Timm44, Apoh, 2300009A05Rik, P2ry1, Selenoh, Snord104,
Tcea2, Tex13a, Iba57, Was, Mta2, Retreg2, Nwd1, Rpl27rt, Ano1, Twnk, Larp4b, Cutal, Mrpl19, Eif3k, Uts2r, Aaas, 4932439E07Rik, Bcl6, 1600020E01Rik, Ube2t, Dnajc30, Ccdc71, Hadha, Snhg1, Necab2,
Ppp1r3f, B230213L16Rik, Dpyd, Pierce2, C730034F03Rik, D930017J03Rik, Echdc3, Polr1d, Prr3, Mllt6, Hmga1b, Nrbp2, Akt3, Hint2, Atp2a3, Eif4e3, Gm2717, Vipr2, Maco1, Ndufaf6, Cdc37, Map1lc3b, Zfp692, Ppara, Rabggtb,
Mrpl52, Srsf4, Cyp2j5, Tipin, Sgsm2, Acad10, Cyp4f15, Csprs, Alkbh6, Znhit3, Cyp4a10, D17Ertd763e, Crygf, Tpo, Pxmp2, Irs2, Shmt2, Prss40, Akip1, Ubqln4, Gpr19, Ndufa6, Chchd3, 4930405D01Rik, Tpbgl,
4933402N03Rik, Ung, Igfbp4, Inpp5j, Pnpo, Irf4, Higd2a, Cnih4, Gata5os, Slc35e2, C2cd4c, Apoa1, D5Ertd505e, Mrpl3, Uroc1, 1110059G10Rik, Fbp1, Mrpl39, 2310008B10Rik, Gm10776, Tecr, Kmt5c, Tmem174, Bsg, Dhodh,
Ces3b, D18Ertd289e, Mrpl15, Tmem210, Siglech, Tha1, Afg1l, Gpank1, Zfp563, Krtap6-1, Maff, Zkscan17, Gstcd, Tmem37, Nmnat3, Nudt7, Rgl3, Gm28453, Slc25a26, Mrpl14, Gm2590, Tomm40, Eci1, Spdyaos, Slc25a42,
D930050J11, Mrpl46, Sdhaf1, 2610312I10Rik, Pold2, 1810021B22Rik, Gm2453, Oxt, Trappc2l, Sprr2h, Rfpl4, Snhg16, LOC100046691, Tmbim4, 9430034N14Rik, Clec2d, Ndufb1, Uqcrc1, Glul, Selenoo, Nhp2, Pex19, Chchd10, Rack1, Psmd8,
Susd1, Slc7a10, Cd320, Afg3l2, Anxa8, Kxd1, Gip, 4933404O12Rik, Slc8b1, Fgl1, Gm13841, Rab11b, Lce1f, Serpina1a, Bnip5, 9230112D13Rik, D4Ertd179e, Nrros, Rpa2, Lsm2, 4930425O10Rik, 9430085L16Rik, Ubap2, Eif5a, Gm9798,
Ndrg2, Snta1, 4632418H02Rik, Ndufa3, Hbb-b1, C80060, Plin4, A130012E19Rik, Etnk2, Morn2, Tex261, Mup5, Sdcbp2, AW107722, Dnajc9, Lap3, 0610030E20Rik, Ido2, Larp1, Hspbp1, Emilin3, Mmachc, Slc4a4, Mief2, 5830409B07Rik,
Mrps30, 9030612E09Rik, 1700067P10Rik, Mrpl44, Apool, C030026M15Rik, Alg12, Cldn22, Dmac2, 4930442L01Rik, Gm14251, Rpl17, Slc25a51, Gm14176, Pttg1, 2700080J24Rik, D10Ertd709e, Col27a1, Rnf167, C630016I17Rik, C8g, Tefm, Ctf1, Orly, Slc26a2,
Hscb, Gpx6, Ca7, Zfp655, Stoml2, Rwdd4a, Dnajc4, Gas5, Gsta1, Fbxo31, Dad1, Klhdc1, C030040A22Rik, Polr2k, Coxfa4l2, Ninj1, Gm8126, G3bp1, Ndufaf3, Zfp85os, 9030419F21Rik, 2900093K20Rik, Hoxa5, C2cd4b, Lrrc47,
Mup10, Znhit1, C4b, A2ml1, Snrpg, Use1, Swt1, Fbxo21, Hpx, AI837181, Tmlhe, Cisd1, Csnk2b, Smim11, Dguok, Esyt3, Czib, Txndc12, Pole3, D6Ertd527e, Pkp2, AW112010, Suclg2, Cox7a2l, Ctdsp1,
Olig1, Iscu, 2810038L03Rik, Vmn1r58, Wdr77, Gm13040, Aars2, Ddx28, Fbl, Acot3, Stk26, Trip10, St3gal6, D6Ertd47e, Pfn1, 9130015A21Rik, Aspg, 9330199F22Rik, Drc5, Mif4gd, D930001B02, Osbp, 5530400K19Rik, 1810019D21Rik, Gm15085,
Azgp1, Asb8, Hibadh, Dctn3, Pla2g12a, Hmgcs2, Defa15, Vwc2l, Krt81, Nrp2, Trmt11, Fam120aos, Gm15663, Oxld1, 1700128F08Rik, Ttc34, C1qbp, Itih4, LOC100044101, Adss1, Nploc4, Rpp21, Bcs1l, Rassf4, Pdk2,
4933425M03Rik, 4631422I05Rik, Trub1, Atp23, Ankrd2, Spryd4, Ucp1, Fars2, Rgs2, Mtres1, Gm44502, Csrp1, Snhg14, Lce3a, Grm4, D430019H16Rik, Micos10, D030056L22Rik, Mtfp1, Pold1, 9330102E08Rik, Rac2, Acaa2, Manf, Suclg1,
4932443L11Rik, LOC100046080, Or14j9, Vwa8, Banf1, Tyrobp, E030030I06Rik, Vip, Snhg6, LOC100044980, 9430087N24Rik, Gm12168, Btg3, Jpt1, C79329, Exph5, Dgka, Raph1, Ptges3l, Chchd5, Snrnp27, Sat1, Gpx3, Tmem131l, Bbox1,
Dbt, Lemd2, LOC100126676, Ubxn8, Hpvc-ps, B530045E10Rik, Macrod1, Gm5785, Vpreb3, Dancr, Timm8b, Id2, Cyp2c29, 2810408I11Rik, Vmn1r29, Inafm1, Yif1a, Lypla2, 4930423M02Rik, Atg101, Rsl1d1, Cox8b, Zmiz2, Nudt6, 5031425E22Rik,
A630026N12Rik, 4930556J24Rik, Micos13, 9530029O12Rik, 1700018L02Rik, Tmprss2, Cenpx, Pgls, Snrpf, Aqp12, Abcb6, Cacfd1, Fbxw5, A930005H10Rik, Slc22a5, Aamp, AI316844, Osbpl11, Ube2d-ps, Ddx3y, Ube2m, Mesp2, Mrps23, Cdk6, Fbxw8,
Tmem70, Hint3, Psg21, Ap2a1, Spp2, Crip2, Mtln, Mrpl4, Acss1, Phb1, Pola1, Mtmr14, Pmp2, Garre1, Ascc1, Smim26, Nrm, Fxyd3, D13Ertd150e, Nmur2, Msantd5f1, Lsm5, Adrb3, Chchd4, Rps24,
Ampd3, Ndufb4c, Gm16525, Rab8a, Haus8, Hjurp, Clec7a, A930026I22Rik, Ubxn6, Zmynd19, Dsp, Mrpl12, Rnf125, Ears2, Tnfsf10, Nob1, Opn3

Genes that go down (1934):
1110006E14Rik, 1110059G02Rik, 1500002K03Rik, 1700008F19Rik, 1700052I22Rik, 1700123O20Rik, 1810055G02Rik, 2010003K11Rik, 2310022B05Rik, 2610008E11Rik, 2610524H06Rik, 2700049A03Rik, 2700079J08Rik, 2700099C18Rik, 2810408B13Rik, 2810455D13Rik, 2900002J02Rik, 3100003M19Rik, 3110045C21Rik, 4921527H02Rik, 4930503L19Rik, 4930525G20Rik, 4930579G24Rik, 4931432E15Rik, 4933427D14Rik,
4933438K21Rik, 5031426D15Rik, 5430404G13Rik, 5730409E04Rik, 5730455P16Rik, 5730471H19Rik, 5830407P18Rik, 5830411K21Rik, 6030403N03Rik, 6030407O03Rik, 6720477C19Rik, 6820431F20Rik, 8030497I03Rik, 9130401M01Rik, 9430047G12Rik, 9630010G10Rik, 9930012K11Rik, A230058F20Rik, A430081F14Rik, A530016L24Rik, A730054J21Rik, A730059M13Rik, Aagab, Aars1, Abat,
Abca1, Abca8a, Abca9, Abcc4, Abcd2, Abcg2, Abhd3, Abi1, Abi3bp, Abraxas2, Acaca, Acat1, Acer2, Acin1, Acly, Acot1, Acp5, Acsl4, Acsl5, Acss2, Actn3, Acvr1b, Acvr1c, Acvr2a, Adam10,
Adam12, Adam17, Adam23, Adam9, Adamts1, Adamts15, Adamts2, Adamts5, Add1, Add3, Adgra2, Adgre1, Adgre5, Adipor2, Aebp1, Afap1, Afap1l2, Aga, Aggf1, Agl, Ago2, Agpat2, Agtr1a, Agtr2, Ahnak2,
AI256396, AI464131, AI987944, Aida, Akap12, Akap9, Akirin1, Akr1b1, Akr1c14, Alcam, Aldh1a1, Aldh1a7, Aldh1l1, Aldh1l2, Aldh2, Aldh3a2, Alg10, Alg6, Amacr, Amfr, Amotl2, Anapc1, Anapc4, Ang, Angpt1,
Angpt2, Angptl3, Angptl8, Ank, Ankle2, Ankrd11, Ankrd12, Ankrd28, Anln, Anp32e, Antxr1, Antxr2, Anxa3, Ap1s2, Ap3b1, Ap3m1, Apaf1, Apbb2, Apcdd1, Apobec1, Apobr, Apod, Apol9a, App, Ar,
Arcn1, Arf2, Arfgap3, Arhgap11a, Arhgap20, Arhgap21, Arhgap24, Arhgap35, Arhgap5, Arhgap6, Arhgef25, Arid4a, Arl8b, Armc5, Armcx1, Armcx2, Armcx3, Arpc1a, Arpc1b, Arrdc4, Arsb, Asah1, Asap1, Aspm, Aspn,
Atf5, Atf7ip, Atl3, Atp1a1, Atp1b1, Atp1b3, Atp2b1, Atp6ap1, Atp6v0a2, Atp6v1a, Atp7a, Atrx, Atxn1, AU014678, AU022537, Aurkb, Avpi1, Azin1, B230219D22Rik, B3galnt1, B3galt1, B3galt2, B430316J06Rik, B4galt6, B930025B16Rik,
Bach1, Bahd1, Basp1, Batf3, Baz1b, Bbx, BC002059, BC005537, BC022960, BC052040, Bcar1, Bclaf3, Bdh2, Bgn, Bhlhb9, Bhlhe40, Bicc1, Birc6, Bivm, Blmh, Bmal1, Bmi1, Bmpr1a, Bms1, Boc,
Bod1l, Bok, Bpnt2, Brd2, Brd9, Brip1os, Brpf3, Btbd10, C1galt1, C1ra, C1s1, C78760, C87414, C8b, C9orf72, Ca13, Ca2, Caap1, Cachd1, Cactin, Cage1, Cald1, Calhm2, Calm1, Capn2,
Capn7, Capza1, Capza2, Casd1, Cask, Casp12, Casp3, Cast, Cavin2, Cbfb, Cbx6, Ccdc102a, Ccdc158, Ccdc181, Ccdc25, Ccdc43, Ccdc68, Ccdc7b, Ccdc80, Ccl2, Ccl5, Ccl7, Ccn1, Ccn2, Ccn3,
Ccn4, Ccna2, Ccnb1, Ccnb2, Ccnd1, Ccnd2, Ccne1, Ccne2, Ccng1, Ccng2, Ccnl1, Ccnt1, Ccnyl1, Ccp110, Ccser2, Cd109, Cd164, Cd1d1, Cd248, Cd24a, Cd276, Cd2ap, Cd34, Cd44, Cd9,
Cd99l2, Cdc25b, Cdc25c, Cdc27, Cdc42bpg, Cdc42ep3, Cdc42se1, Cdc50a, Cdc5l, Cdc6, Cdca5, Cdca8, Cdh11, Cdh2, Cdhr4, Cdk14, Cdk17, Cdk2ap1, Cdk8, Cdkl2, Cdkn1b, Cdkn2a, Cdkn2b, Cdkn3, Cdr2,
Cela3a, Cemip2, Cenpc1, Cenpe, Cenpf, Cenpi, Cenpl, Cenpu, Cep170, Cep19, Cep55, Cep57, Cers5, Cfap210, Cfb, Cfh, Cflar, Chac2, Chd4, Chka, Chp1, Chrdl1, Chsy1, Chuk, Cidec,
Ckap2, Ckap2l, Ckap4, Clca3a1, Cldn12, Clec3b, Clic4, Clip1, Clip3, Clmp, Clu, Cmas, Cmtm3, Cmtm6, Cnn2, Cnn3, Cnot6, Cnpy4, Cntd1, Col11a1, Col12a1, Col1a1, Col1a2, Col3a1, Col4a1,
Col4a2, Col4a5, Col5a1, Col5a2, Col6a1, Col6a2, Col6a3, Col8a1, Colec10, Colec12, Copb1, Copb2, Copg1, Copg2, Cops2, Cotl1, Cp, Cpap, Cpe, Cpeb2, Cpne2, Cpne8, Cpt1a, Cpt1c, Crebbp,
Creld2, Crip1, Crk, Crlf1, Crnkl1, Cry1, Cryab, Crybg3, Cryz, Csde1, Csgalnact1, Csgalnact2, Csk, Csnk2a1, Csrnp2, Ctcf, Ctdspl, Cth, Cthrc1, Ctla2a, Ctnnal1, Ctnnb1, Ctsc, Ctsh, Ctsk,
Cul4b, Cul5, Cul7, Cwc22, Cxcl9, Cyb561d2, Cyb5b, Cyb5r3, Cyba, Cyp1b1, Cyp2j9, Cyp39a1, Cyp51, Cyp7b1, Cyrib, Cyth3, D030002E05Rik, D030029J20Rik, D17H6S56E-5, D1Ertd273e, D330013E07Rik, D330040H18Rik, D6Ertd490e, Dab2, Dag1,
Dars2, Dbn1, Dbp, Dcbld2, Dck, Dclk1, Dcun1d4, Ddah2, Ddhd2, Ddias, Ddit3, Ddr2, Ddx47, Ddx6, Ddx60, Decr2, Degs1, Dennd10, Dennd4a, Depdc1a, Dgat2, Dhcr24, Dhcr7, Dhrs3, Dhrsx,
Dhx32, Dhx36, Dipk2a, Disp1, Dkk3, Dlg3, Dlg5, Dlgap5, Dlk1, Dmap1, Dnaaf9, Dnaja1, Dnajb4, Dnajc10, Dnajc3, Dnal1, Dnm3os, Dnttip2, Dock10, Dock7, Dok1, Dot1l, Dpep1, Dpp7, Dpp9,
Dpt, Dpysl2, Dr1, Drc2, Dse, Dsel, Dstn, Dtnbp1, Dubr, Dusp1, Dusp4, Dusp6, Dync1i2, Dync1li2, Dynll1, Dynlt3, E2f2, E2f6, E430024I08Rik, Ear3, Echdc1, Ecm1, Ecrg4, Ect2, Eda2r,
Edc3, Edem1, Eeig2, Efemp1, Efr3a, Egfl6, Egr1, Egr2, Ehbp1l1, Ehd1, Eid1, Eif2ak2, Eif3a, Eif3c, Eif4g1, Eif5, Eldr, Elk3, Elmod2, Elovl1, Elovl3, Elovl4, Elovl6, Emb, Emilin1,
Emilin2, Emp1, Emp3, Enpep, Enpp2, Enpp4, Enpp5, Eogt, Epha3, Ephx1, Eprs1, Eps8, Eri1, Erlec1, Ero1a, Errfi1, Esco1, Etfrf1, Etnk1, Eva1b, Evi5, Extl2, F2r, F3, Fabp5,
Fads1, Fads2, Fads3, Fam107b, Fam110c, Fam111a, Fam114a1, Fam13c, Fam171b, Fam20a, Fam217b, Fam241a, Fam3c, Fam43a, Fam76b, Fam91a1, Fancm, Fap, Far1, Farp1, Fasn, Fat1, Fat4, Fbln2, Fbn1,
Fbn2, Fbxl3, Fbxo25, Fbxo30, Fbxo45, Fbxo5, Fen1, Fer, Ferry3, Fez1, Fez2, Fgf18, Fgf7, Fgl2, Fhl2, Fhod1, Fig4, Filip1l, Fkbp14, Fkbp9, Fktn, Flrt2, Fmnl2, Fmo2, Fmod,
Fn1, Fnbp1l, Fndc1, Fndc3b, Fnip1, Fnip2, Fnta, Foxg1, Foxred2, Frmd4a, Frmd6, Fst, Fstl1, Ftsj3, Fus, Fyn, Fzd1, Fzd2, Fzd8, G0s2, G2e3, Gab1, Gabpa, Gadd45a, Gadd45b,
Gale, Galk2, Galnt1, Gamt, Ganab, Gars1, Gas1, Gas2, Gas2l3, Gas6, Gask1b, Gba1, Gbe1, Gbp2, Gbp3, Gbp6, Gbp7, Gca, Gch1, Gclc, Gclm, Gda, Gdf15, Gem, Gen1,
Get1, Gga2, Ggh, Ggta1, Ghr, Gja1, Glg1, Gli2, Glis3, Gls2, Gltp, Gm10401, Gm10699, Gm14057, Gm14295, Gm15535, Gm20559, Gm2213, Gm2380, Gm2818, Gm6123, Gm7072, Gm7844, Gm9706, Gm9892,
Gmds, Gmfb, Gnai1, Gnai2, Gnai3, Gnaq, Gnb2, Gng10, Gng11, Gng12, Gnptg, Golga3, Golm1, Golm2, Gopc, Gpat3, Gpbp1, Gpc1, Gpc4, Gpc6, Gpd1, Gpd2, Gpm6b, Gpnmb, Gpr137b,
Gpr137b-ps, Gpr155, Gpsm1, Gpsm2, Gpx7, Gpx8, Gramd1b, Grb14, Gria3, Grn, Gsdme, Gsk3b, Gstt1, Gtf2h1, Gtf2i, Gucy1a2, Gulp1, Gusb, Gvin1, Gypc, H19, H1f2, H2-D1, H2-K1, H2-L,
H2-M3, H2-Q6, H2-Q7, H2-Q8, H2-T10, H2-T23, H2ac18, H2ac25, H2ac7, H2ax, H2bc21, H2bc22, H2bc23, H2bc24, H2bc27, H2bc4, H2bc6, H3c14, H3c15, H3c4, H4c11, H4c17, H4c6, H4c8, Hacd4,
Haspin, Haus2, Haus3, Hdac1, Helz2, Heph, Herc6, Hexa, Hexb, Higd1a, Hmga2, Hmgcr, Hmgcs1, Hmgn2, Hmgn3, Hmgn5, Hmmr, Hnrnpf, Hnrnph1, Hnrnph2, Hnrnpm, Hnrnpu, Homez, Hook3, Hopx,
Hoxa13, Hrg, Hsp90aa1, Hsp90ab1, Hsp90b1, Hspa13, Hspa14, Hspa1b, Hspa2, Hspa4l, Hsph1, Htra1, Hvcn1, Hyal1, Hycc1, Id3, Idi1, Ier2, Ier3, Ifi203, Ifi204, Ifi205, Ifi207, Ifi27l2a, Ifi30,
Ifi44, Ifi47, Ifih1, Ifit2, Ifit3, Ifitm3, Ifnar1, Ifngr2, Ifrd1, Ift27, Ift70b, Ift74, Ift80, Ift81, Igf1, Igf2, Igf2bp2, Igf2r, Igfbp3, Igfbp5, Igfbp6, Igfbp7, Igtp, Iigp1, Ikbip,
Ikbke, Il17d, Il18, Il1r1, Il1rl2, Il1rn, Impa1, Inafm2, Inhbb, Inka1, Ino80c, Inpp5a, Inpp5b, Insig1, Ints12, Ints14, Ints3, Ints4, Ints6l, Ireb2, Irf2bp2, Irf7, Irgm1, Irgm2, Isg15,
Islr, Ism1, Isoc1, Itfg1, Itga8, Itgb5, Itgbl1, Itm2c, Itpr1, Itprid2, Itpripl2, Itsn1, Jade1, Jag1, Jak1, Jak2, Jpt2, Kank2, Kat2b, Kazald1, Kbtbd7, Kcnab1, Kcne4, Kctd10, Kctd12,
Kctd12b, Kdm1b, Kif11, Kif1b, Kif20a, Kif21a, Kif22, Kif2c, Kif4, Kif5b, Klc1, Klf10, Klf4, Klf6, Klhl13, Klhl29, Klhl5, Klhl7, Kmt2e, Knl1, Kntc1, Kpna2, Kpna3, L3hypdh, Lactb2,
Lama2, Lama4, Lamb1, Lamb2, Lamc1, Lamp2, Larp7, Lbr, Lca5l, Lclat1, Lcmt2, Ldb2, Leo1, Lep, Leprot, Leprotl1, Lgals1, Lgals3bp, Lgi2, Lhfp, Lhfpl2, Lhx2, Lhx8, Lig4, Lima1,
Limch1, Lims1, Lipa, Lix1l, Lmcd1, LOC100039215, LOC100043998, LOC100044115, LOC100044374, LOC100044953, LOC100044968, LOC100045148, LOC100045442, LOC100045546, LOC100045999, LOC100046560, LOC100046643, LOC100046775, LOC100046855, LOC100046891, LOC100047046, LOC100047558, LOC100047565, LOC100047579, LOC100047963,
LOC100048050, LOC100048079, LOC100048105, LOC100048346, LOC100048347, LOC541456, LOC552908, LOC72520, Lonrf3, Lox, Loxl3, Lpar1, Lpar4, Lpgat1, Lrif1, Lrp1, Lrpap1, Lrrc14, Lrrc17, Lrrc39, Lrrc42, Lrrc74b, Lrrc8d, Lrrk1, Lrrk2,
Lrwd1, Lss, Ltbp1, Ltbp2, Ltbp3, Luzp1, Lxn, Ly6a, Macf1, Mad2l1bp, Maf, Maged1, Mageh1, Magi3, Magt1, Man2a1, Manea, Maoa, Map2k3, Map3k1, Map3k12, Map4, Map4k5, Map7d1, Map7d2,
Mapk1ip1l, Mapkap1, Mapkapk3, Marc2, Marcks, Masp1, Mastl, Matn2, Mbl2, Mbnl2, Mboat1, Mccc1, Mcub, Mdm2, Me1, Me2, Medag, Meg3, Melk, Mest, Metap1, Mettl14, Mettl16, Mettl3, Mettl6,
Mettl9, Mex3b, Mfap1b, Mfap5, Mfhas1, Mfsd6, Mgat2, Mgp, Mical1, Mid1ip1, Mier3, Mindy2, Minpp1, Mir100hg, Mis12, Mis18bp1, Mitf, Mki67, Mlkl, Mmd, Mmgt1, Mmgt2, Mmp11, Mmp2, Mmp23,
Mn1, Mndal, Mns1, Morc3, Mosmo, Mospd2, Mphosph8, Mpp7, Mpzl1, Mrc2, Mrps6, Ms4a4d, Msantd4, Msh6, Msl1, Msmo1, Mtbp, Mtch1, Mthfd2, Mtmr2, Mtmr4, Mtmr6, Mtss1, Mvd, Mvk,
Mxd3, Mxd4, Mxra7, Mxra8, Myd88, Myef2, Myl1, Mylip, Myo5a, Myo7a, N4bp1, N4bp2, Naa15, Naa35, Nab2, Nabp1, Nap1l4, Napepld, Nars1, Nat8l, Nbea, Nbl1, Ncapg, Ncoa7, Ndc80,
Nde1, Ndn, Ndnf, Ndrg4, Necap1, Nectin3, Nedd1, Nedd4, Nedd9, Nek3, Nemp2, Nepn, Neurl1b, Nexn, Nfix, Nfyb, Ngly1, Niban1, Nid1, Nid2, Ninl, Nipa2, Nipbl, Nipsnap1, Nkapd1,
Nlk, Nln, Nlrc5, Nmi, Nmnat1, Nnmt, Nnt, Nosip, Nox4, Npc2, Npl, Nptn, Nqo1, Nqo2, Nrep, Nsmce2, Nsrp1, Nuak1, Nucb1, Nucks1, Nucleolin, Nuf2, Nup107, Nup35, Nup58,
Nup93, Nupr1, Nxt2, Oas1a, Oas2, Oasl1, Oasl2, Odad4, Odr4, Ofd1, Ogn, Olfml2b, Omd, Orc4, Orm1, Orm2, Os9, Osr1, Ostm1, Otop1, Otub2, Otud6b, Oxr1, P4ha1, P4ha2,
P4ha3, P4hb, Pacc1, Pakap, Palld, Pals1, Pam, Pamr1, Pank3, Pappa, Pard6g, Parm1, Parp12, Parp14, Parp3, Parp8, Parp9, Pawr, Paxip1, Pbk, Pbrm1, Pbxip1, Pcdh18, Pcdh19, Pcdh7,
Pcdhb22, Pcdhg@, Pcmtd1, Pcolce, Pcolce2, Pdcl, Pde1a, Pde5a, Pde8b, Pdgfc, Pdgfd, Pdgfra, Pdgfrb, Pdgfrl, Pdha1, Pdia5, Pdk1, Pdlim2, Pdlim5, Pdp1, Pdpk1, Pdpn, Pds5a, Pdzrn3, Pea15a,
Pelo, Pfkp, Pfn2, Pgd, Pgp, Pgrmc1, Pgrmc2, Pgs1, Phactr2, Phf10, Phf11d, Phf20, Phf20l1, Phgdh, Phkb, Phlda1, Phlda3, Phldb2, Phtf1, Pif1, Pik3c2a, Pik3cb, Pik3r1, Pik3r3, Pik3r4,
Pimreg, Pip4k2a, Pip4p2, Pitrm1, Pkd2, Pkn2, Pla1a, Plac8, Plagl1, Plat, Plcb4, Plce1, Pld1, Plek2, Plekhf2, Plekhg2, Plekho1, Plk1, Plk4, Plod2, Plp2, Plpp1, Plpp3, Pls3, Plscr1,
Plscr2, Pltp, Plxdc2, Plxna2, Pmaip1, Pmepa1, Pmp22, Pmvk, Pnrc2, Pofut4, Poglut1, Poglut3, Polk, Poln, Polr1g, Polr2m, Pon2, Postn, Pphln1, Ppip5k1, Ppm1m, Ppnr, Ppp1cc, Ppp1r12a, Ppp1r15b,
Ppp1r3b, Ppp1r3d, Ppp2r2a, Ppp2r5e, Ppp4r1, Ppp4r2, Ppp4r3b, Prc1, Prdm4, Prelp, Prg4, Prickle1, Prickle2, Prkar1a, Prkar2b, Prkd1, Prkg1, Prnp, Procr, Pros1, Prpf18, Prpf19, Prpf38b, Prpf40a, Prr14,
Prrx1, Prrx2, Prss23, Psat1, Psip1, Psmb8, Psmb9, Psmc3, Psmc6, Psmd14, Psmd5, Psme4, Psph, Psrc1, Ptbp3, Ptchd4, Ptgfrn, Ptgis, Ptgr1, Ptgs1, Pth1r, Ptk7, Ptn, Ptp4a2, Ptpn11,
Ptpn12, Ptpra, Ptprf, Pwwp3a, Pwwp3b, Pxk, Pxylp1, Pycr1, Pygl, Qpct, Rab30, Rab32, Rab33b, Rabep1, Racgap1, Rad51, Rad54b, Rai14, Ralb, Ralbp1, Ralgapa2, Ran, Rarres1, Rars1, Rasa1,
Rasa3, Rasd1, Rb1cc1, Rbbp9, Rbm28, Rbm41, Rbm43, Rbm45, Rbm47, Rbms1, Rbms3, Rbp1, Rcn1, Rcn3, Rdh11, Rdx, Reck, Reep3, Reep6, Rerg, Resf1, Rest, Retsat, Rev1, Rfc1,
Rfx7, Rgl1, Rhbdf1, Rhob, Rhobtb3, Rhod, Rhof, Rhoj, Rian, Rigi, Rilpl1, Ripk1, Rlf, Rmdn2, Rnase4, Rnasel, Rnd3, Rnf113a2, Rnf115, Rnf145, Rnf149, Rnf19a, Rnf215, Rnf6, Rnh1,
Ro60, Rock1, Rock2, Ropn1l, Ror1, Rora, Rpa1, Rpl13, Rpn2, Rps6ka3, Rsad2, Rsf1, Rspo2, Rspo3, Runx1t1, Ruvbl1, Rybp, S100a10, S100a4, S100a6, S1pr3, Saa3, Samd9l, Samtor, Sanbr,
Sap30, Saraf, Sass6, Sbk1, Sc5d, Scaf11, Scai, Scara3, Scarb1, Scd1, Scd2, Scg2, Scn7a, Scpep1, Sdc1, Sdc2, Sec23a, Sec24d, Secisbp2l, Selenom, Selenop, Sema3c, Sema3d, Sephs1, Septin10,
Septin11, Septin4, Septin9, Serinc1, Serinc3, Serinc5, Serpinb6a, Serpinb8, Serpine2, Serpinf1, Serping1, Serpinh1, Sertad1, Sertad4, Sesn2, Sesn3, Sf3b1, Sfrp1, Sfrp2, Sfrp4, Sfxn2, Sfxn3, Sgcb, Sgce, Sgk1,
Sgpp1, Sh3bgrl, Sh3bgrl2, Sh3bgrl3, Sh3bp5, Sh3d19, Sh3kbp1, Shcbp1, Shfl, Shisa4, Shpk, Sigirr, Sipa1, Sir2l1, Siral2, Six1, Ski, Skic2, Skp2, Slc12a2, Slc12a4, Slc16a7, Slc19a2, Slc1a6, Slc22a23,
Slc22a4, Slc24a3, Slc25a15, Slc25a16, Slc25a24, Slc2a1, Slc30a4, Slc30a5, Slc33a1, Slc35a5, Slc35b3, Slc35f5, Slc36a1, Slc36a4, Slc37a3, Slc39a6, Slc41a2, Slc43a3, Slc44a1, Slc4a2, Slc5a3, Slc66a3, Slc67a2, Slc71a2, Slc7a6,
Slc9a6, Slfn2, Slfn5, Slfn8, Slit2, Slit3, Slk, Slmap, Smad6, Smap2, Smarca2, Smarca4, Smarca5, Smc1a, Smc1b, Smc2, Smc4, Smim1, Smim10l1, Smim15, Smo, Smoc1, Smoc2, Snai2, Sned1,
Snip1, Snrnp200, Sntb2, Soat1, Socs3, Socs5, Socs6, Sorcs2, Sorl1, Sowahc, Sp100, Sp3, Spaca1, Spag5, Sparc, Spart, Spats2, Spdl1, Spin4, Spns1, Spop, Spp1, Sppl2a, Spred1, Sprr1b,
Sptbn1, Sptlc2, Sqle, Srebf1, Srek1, Srp54c, Srpx, Srpx2, Srsf10, Srsf3, Ssc5d, Sspn, St3gal2, St3gal5, Stag2, Stard4, Stat1, Steap1, Steap4, Stim1, Stim2, Ston1, Strip2, Strn3, Stt3a,
Stx2, Stx7, Stxbp1, Stxbp5, Suco, Sulf1, Sulf2, Sumf1, Suz12, Svbp, Swap70, Syncrip, Synpo, Tacc2, Taf2, Taldo1, Tanc1, Tanc2, Taok1, Taok3, Tap2, Tars1, Tasor2, Tbc1d19, Tbc1d2b,
Tbc1d31, Tbc1d4, Tbce, Tbck, Tbl1x, Tbl2, Tbx15, Tcf3, Tcfl5, Tcirg1, Tdrkh, Tdrp, Tead2, Tedc2, Tef, Tek, Tenm3, Tenm4, Tent5a, Tes3-ps, Tfpi, Tgfbi, Tgtp2, Thap12, Thbd,
Thbs1, Thbs2, Thbs3, Thoc2, Thrsp, Thsd7a, Tigd2, Timeless, Timp1, Timp2, Timp3, Tinag, Tkt, Tlcd2, Tlcd3b, Tlr3, Tlr4, Tm4sf1, Tmeff2, Tmem119, Tmem135, Tmem165, Tmem168, Tmem170b, Tmem178,
Tmem181c-ps, Tmem182, Tmem19, Tmem254, Tmem263, Tmem45a, Tmem47, Tmem50b, Tmem62, Tmem64, Tmem68, Tmem87b, Tmod3, Tmsb10, Tmsb4x, Tmx1, Tmx3, Tnc, Tnfaip2, Tnfrsf1a, Tnfsf12, Tnmd, Tnnc2, Tnrc18, Tns3,
Tnxb, Top2b, Topors, Tor1b, Tpcn2, Tpm2, Tpm4, Tpp2, Tppp, Tpr, Tpst1, Tpst2, Traf5, Traf7, Trak2, Trappc13, Trf, Trib2, Trim12a, Trim12c, Trim14, Trim30a, Trim30d, Trim59, Trnp1,
Trps1, Trub2, Tsc22d1, Tsc22d2, Tshz3, Tsks, Tspan17, Tspan6, Tstd3, Ttc13, Ttc28, Ttc3, Ttc4, Ttc8, Ttll1, Tuba1a, Tuba1b, Tuba8, Tubb2a, Tubb2b, Tubg1, Tulp4, Tusc3, Tut7, Twf1,
Twf2, Twist1, Twsg1, Txndc16, Txndc5, Tyw5, Uaca, Uba3, Ube2l6, Ubl3, Ubtd2, Ubtf, Ubxn2a, Ubxn4, Ugdh, Ugp2, Uhrf2, Unc119b, Unc45b, Uprt, Usp1, Usp33, Usp34, Usp37, Usp39,
Usp9x, Utrn, Vamp7, Vasp, Vat1, Vcam1, Vcl, Vcp, Vdr, Vegfc, Vegfd, Vgll3, Vgll4, Vim, Virma, Vps26a, Vps26c, Vps37a, Vti1b, Washc4, Washc5, Wdr35, Wdr47, Wfdc12, Wfdc21,
Wipf1, Wls, Wnk1, Wsb1, Wtip, Wwtr1, Xist, Xpnpep1, Xpnpep3, Xrcc5, Xtbd1, Xylb, Yap1, Ypel5, Ythdc2, Ythdf1, Ywhaz, Zbed4, Zbp1, Zbtb1, Zbtb6, Zc2hc1a, Zc3h11a, Zc3h13, Zc4h2,
Zcchc24, Zcchc9, Zdhhc13, Zdhhc16, Zdhhc20, Zeb2, Zfand2a, Zfp1006, Zfp110, Zfp148, Zfp157, Zfp160, Zfp260, Zfp324, Zfp353-ps, Zfp365, Zfp382, Zfp445, Zfp503, Zfp51, Zfp513, Zfp518a, Zfp521, Zfp566, Zfp62,
Zfp638, Zfp65, Zfp708, Zfp735, Zfp809, Zfp820, Zfp870, Zfp9, Zfp90, Zfp91, Zfp930, Zfp932, Zfp935, Zfp945, Zfp946, Zfp948, Zfp950, Zfp959, Zfp97, Zfp975, Zfp982, Zfpm2, Zfx, Zgpat, Zhx1,
Zic1, Zkscan3, Zmat3, Zmpste24, Zmym1, Zmynd11, Znfx1, Znhit6, Zscan21

Targets reported both ways (1):
- Paqr9 (progestin and adipoQ receptor family member IX)

Experiment: Blnc1 experiment 279
